Organism: Homo sapiens
Source: Harmonizome dataset Tahoe Therapeutics Tahoe 100M Perturbation Atlas
Set type: drug perturbation
Association: gene-drug perturbation associations by differential expression of gene following drug perturbation
Measurement: gene expression by RNA-seq

Increased expression (100):
SPARC, ADAMTS6, KCNQ5, SUCNR1, FN1, ABCA1, DIRAS3, CDH13, IFIT2, PLAT, POTEF, ASPH, MAP4K4, IGFBP3, CACNA2D3, HSP90AA1, PODXL, MAP1B, ZC3HAV1, ABI3BP, ADAM9, PHLDA1, MACF1, DCLK2, PRSS23,
HIVEP3, COL8A1, ZEB1, RSAD2, PBX3, IFIT3, KDM6A, NEK7, ALCAM, MED13L, PDE4D, PLXNA2, SAMD9, LRRC17, TPM1, DGKG, ZFP36L1, KMT2E, SEMA5A, MSI2, SPDL1, MSN, CYTH3, XPO1, SP3,
COL5A1, KRT81, B4GALT5, USP9X, CENPF, ANKRD11, REV3L, OASL, IL1RAPL1, FLT1, TOX, TRIO, MCL1, SPAG9, DIAPH3, ITPRID2, C12orf75, SRPK2, NALF1, IGF2BP2, DDX60, NCKAP1, ATP13A3, FCHSD2, IMMP2L,
DST, PDE10A, FNIP2, RAB1A, TRA2A, PKM, ZNF148, SLC39A11, PACSIN2, QKI, DYRK1A, PTPN14, ISG15, CNOT2, HNRNPA2B1, CEP170, USP47, UBE2K, SORBS2, PITPNC1, TFG, SH3KBP1, JAK2, RYK, TFPI

Decreased expression (100):
- GAPDH (glyceraldehyde-3-phosphate dehydrogenase)
- HSPA5 (heat shock protein family A (Hsp70) member 5)
- LOX (lysyl oxidase)
- AKAP12 (A-kinase anchoring protein 12)
- VIM (vimentin)
- TMSB10 (thymosin beta 10)
- KCNMA1 (potassium calcium-activated channel subfamily M alpha 1)
- LOXL2 (lysyl oxidase like 2)
- NDRG1 (N-myc downstream regulated 1)
- SQSTM1 (sequestosome 1)
- ANXA2 (annexin A2)
- DLG1 (discs large MAGUK scaffold protein 1)
- HSP90B1 (heat shock protein 90 beta family member 1)
- FBXL7 (F-box and leucine rich repeat protein 7)
- S100A6 (S100 calcium binding protein A6)
- EIF1 (eukaryotic translation initiation factor 1)
- MT2A (metallothionein 2A)
- CANX (calnexin)
- STC1 (stanniocalcin 1)
- SLC25A37 (solute carrier family 25 member 37)
- LOC112694756 (uncharaterized LOC112694756)
- ARHGEF10 (Rho guanine nucleotide exchange factor 10)
- LMNA (lamin A/C)
- RHOBTB3 (Rho related BTB domain containing 3)
- UBC (ubiquitin C)
- BACE2 (beta-secretase 2)
- B2M (beta-2-microglobulin)
- TTC3 (tetratricopeptide repeat domain 3)
- PTMA (prothymosin alpha)
- HLA-B (major histocompatibility complex, class I, B)
- CD44 (CD44 molecule (IN blood group))
- THBS2 (thrombospondin 2)
- FTL (ferritin light chain)
- CSTB (cystatin B)
- BNIP3L (BCL2 interacting protein 3 like)
- COL1A2 (collagen type I alpha 2 chain)
- OGA (O-GlcNAcase)
- LDHA (lactate dehydrogenase A)
- FTH1 (ferritin heavy chain 1)
- AHNAK (AHNAK nucleoprotein)
- MDM2 (MDM2 proto-oncogene)
- SPTBN1 (spectrin beta, non-erythrocytic 1)
- S100A10 (S100 calcium binding protein A10)
- HDLBP (high density lipoprotein binding protein)
- HLA-E (major histocompatibility complex, class I, E)
- RPS3 (ribosomal protein S3)
- RPL12 (ribosomal protein L12)
- POLR2A (RNA polymerase II subunit A)
- PRELID2 (PRELI domain containing 2)
- EPAS1 (endothelial PAS domain protein 1)
- DPYSL2 (dihydropyrimidinase like 2)
- SEC31A (SEC31 homolog A, COPII component)
- GULP1 (GULP PTB domain containing engulfment adaptor 1)
- MARCKS (myristoylated alanine rich protein kinase C substrate)
- ZBTB20 (zinc finger and BTB domain containing 20)
- TPT1 (tumor protein, translationally-controlled 1)
- GLIS3 (GLIS family zinc finger 3)
- VOPP1 (VOPP1 WW domain binding protein)
- HLA-C (major histocompatibility complex, class I, C)
- IQGAP1 (IQ motif containing GTPase activating protein 1)
- SCD (stearoyl-CoA desaturase)
- SLC39A14 (solute carrier family 39 member 14)
- IFI16 (interferon gamma inducible protein 16)
- CALR (calreticulin)
- SH3BP5 (SH3 domain binding protein 5)
- RPL23 (ribosomal protein L23)
- RNMT (RNA guanine-7 methyltransferase)
- AP2B1 (adaptor related protein complex 2 subunit beta 1)
- IFITM3 (interferon induced transmembrane protein 3)
- CAVIN1 (caveolae associated protein 1)
- STAT1 (signal transducer and activator of transcription 1)
- RABGAP1L (RAB GTPase activating protein 1 like)
- FBXL2 (F-box and leucine rich repeat protein 2)
- HIP1 (huntingtin interacting protein 1)
- RPL7A (ribosomal protein L7a)
- MYADM (myeloid associated differentiation marker)
- ARL6IP1 (ARL6 interacting reticulophagy regulator 1)
- RPLP1 (ribosomal protein lateral stalk subunit P1)
- GOLGA4 (golgin A4)
- FNIP1 (folliculin interacting protein 1)
- OPTN (optineurin)
- ZEB2 (zinc finger E-box binding homeobox 2)
- HERC4 (HECT and RLD domain containing E3 ubiquitin protein ligase 4)
- CDPF1 (cysteine rich DPF motif domain containing 1)
- RPL37A (ribosomal protein L37a)
- ARFGEF3 (ARFGEF family member 3)
- RPS19 (ribosomal protein S19)
- PABPC1 (poly(A) binding protein cytoplasmic 1)
- PPP2R3A (protein phosphatase 2 regulatory subunit B''alpha)
- STK10 (serine/threonine kinase 10)
- AFF3 (ALF transcription elongation factor 3)
- ACTG1 (actin gamma 1)
- MX2 (MX dynamin like GTPase 2)
- COL5A2 (collagen type V alpha 2 chain)
- MYO9A (myosin IXA)
- ZBTB7C (zinc finger and BTB domain containing 7C)
- EEF2 (eukaryotic translation elongation factor 2)
- SRRM2 (serine/arginine repetitive matrix 2)
- SEPTIN9 (septin 9)
- RNF169 (ring finger protein 169)

Gene set: Benproperine (phosphate)_A-172
Benproperine (phosphate) perturbation in A-172 cell line (Tahoe Therapeutics)
